CPC004 VCAP 6H-teniposide-10.0
Homo sapiens, Enrichr library LINCS L1000 Chem Pert

Set type: genes differentially expressed after treatment with a drug or compound
Resource: https://clue.io/

Up-regulated or higher (103):
ABCA5 ACKR4 ACSL1 ADAMTS7 AGO2 AIMP2 AKR1C3 AKT1 ALDH18A1 ALOX5AP AP2B1 APOE ARID5B ARL2BP ARMC6 ATP2B2 ATP5F1D ATP5MJ ATP6V0B BCL2L13 C6orf62 CACNA1D CALU CAMK2B CASP1
CCNA2 CD84 CDC20 CDKN2D CEP76 CERS4 CLEC10A CLEC11A CLEC16A CLEC4A CNOT1 CNPPD1 COIL CXCL9 DCAF11 DCUN1D4 DDX27 DHRS2 DICER1 DOCK6 DPT DYNC1LI1 DYNLL1 EDEM3 ELP1
EPB41L3 EPHB3 EPRS1 ESR1 FBXW10B FLNA GBP1 GGT1 GINS3 GLO1 GTF2H2B HADHA HDC HEXB HHEX HTR5A IGFBP1 IGFBP2 JPT2 KCND3 KRIT1 KRT31 LHCGR MELK MLN
NOP14-AS1 NPM1 NTRK2 PAX8 PDIA6 PKIG PLP2 PLPBP POLR1C PSMB10 PTMA PTPRC PUDP RAP1GAP RASGRF1 RSRP1 STAC SYK TAX1BP1 TCOF1 TCP11L1 TSC22D3 XBP1 ZNF816 ZSCAN5A
ZSWIM1 ZWILCH ZWINT

Down-regulated or lower (124):
GPATCH3, FKBP4, ELAC2, RPL37, QTMAN, CCDC170, KCND3, KLF9, C2CD2, LRPAP1, COL4A6, TMEM242, HNRNPH3, CD86, FGF18, NGRN, BAD, ADK, VIPAS39, SPTAN1, IFT74, CD8A, CTNNA1, P2RY13, RPAP1,
FERMT2, GRIN1, C2orf68, LPGAT1, ERG28, HNRNPH2, CLN5, ABCC6, ZNHIT2, HSPB7, ZYX, PROS1, ATXN7L1, AK2, STAT5B, EIF2B3, LSR, NOC2L, VAT1, CNTN5, ZNF148, CBLB, ZMYM2, DNASE2, IDH2,
KAT6A, ATG12, RECK, ZNF862, ITGB5, METTL4, ACSL5, DAXX, NIBAN1, DLG1, ECEL1, ASB1, CPNE1, CAPNS1, TSPAN6, ACSBG1, MYL9, MTFR1, PDX1, FBXO11, CLOCK, CR2, H2BC8, ASF1A, MAPKAPK2,
ZC2HC1C, COG7, HADH, ZNHIT3, AMH, ANKRD10, ATP5MG, ZSCAN12, ARHGDIB, RGS10, PAICS, CAMK2B, LARP1, IFRD1, EEA1, CDC42EP2, ZNHIT6, GMDS, CDK10, ACHE, AURKA, CHIC2, CLK4, NUS1P3, ZNF79,
ANGEL2, ACTL8, CD47, CANX, ZPBP, GRK5, ATP5MJ, GYS1, ITGA2, BAX, C9, LINC01565, PSME2, OXCT1, NPC1, DICER1, CSNK1G1, PSMG1, BABAM2, CTRB2, CTIF, COL4A3, CROCC, SMNDC1
